Organism: Homo sapiens
Source: Harmonizome dataset CM4AI KOLF21J CRISPRi Gene Perturbation Atlas
Set type: gene perturbation
Association: gene-gene perturbation associations by differential expression of gene A following perturbation of gene B
Measurement: gene expression by RNA-seq

Increased expression (259):
CD48, PRELP, FABP1, WNT3A, TMEM151A, SOX18, OSGIN1, CLEC19A, UCP1, DSG3, CACNA1B, ARHGAP36, GABRA1, CD19, HEATR9, IZUMO3, EDAR, MAGEB1, OR2A5, ELAVL4, HHEX, GRXCR1, FAM3D, SLC22A14, GJA8,
COX4I2, SLC6A2, CHRNG, SSTR5, GPR20, PTK6, ACOT12, PRDM12, BMP5, GALR2, AIPL1, ACY3, GSTT2, KCNU1, NWD2, ZNF804B, PRSS21, LONRF3, LONRF2, SHE, MID2, TRPV4, SFTPB, MGARP, GPHB5,
RGPD4, RGPD3, ACVRL1, MEIKIN, TMEM89, DLL4, GMNC, PODN, SPEGNB, ELOVL3, STX11, KRT86, SPRR2F, SPRR2E, FIMP1, RLIM, C20orf202, F5, GATA1, OR7D2, KL, PNLIPRP1, CLDN16, AVPR1B, EXOC1L,
REELD1, TMA7B, SMIM43, CFAP299, ODAD1, EIF2S3B, SPATS1, CES4A, GBP4, RAG1, YIPF7, PRDM7, SYT15, TMEM38B, SH3TC2, SLC45A2, PGC, IL5, HAPLN2, GGACT, OR9H1, ZIC4, CXCL14, TMEM235, PTP4A1,
GLP2R, TCF23, PRR4, ZBTB20, LTF, LTB, PRG3, PNPLA1, LRRC73, STARD6, ARHGAP15, HIVEP3, C7orf57, SBSN, S100G, GOLGA6L4, PRSS55, NACA2, GAB4, IGFBP7, IP6K3, SHOX2, RAD21L1, NR5A1, GSTA1,
ZNF703, SLC13A2, TFAP2A, GP1BB, TCF21, LMX1A, EMX2, LMX1B, CMTM5, GPR142, RBBP8NL, DYTN, LRRC36, CDH22, C18orf63, SYNE3, GSTT2B, SLC6A17, ANKS4B, VWA7, TRIM55, COX6A2, ODF1, CRHR2, EVPLL,
LMOD3, BCO1, KCNA3, CAMK2A, SERPINB11, GRK1, SCNN1B, KCNS1, AICDA, CTAGE9, GLOD5, KLF1, UTS2R, HK3, MAPK6, DMTN, TWIST1, ZC3H11B, CFI, OXER1, EIF4E1B, ACSM2A, RP1, ANGPTL6, TRAF3IP3,
IFNE, LRRC38, GHRH, WNK4, ITGA8, CHST5, NR2F2, GPT, ALDH1A1, ITGAM, CD3G, MMRN1, PITX2, ITGAD, OR10G4, ABCD2, SP100, CYP2C19, MMP3, ALOX5AP, WNT2, PLA2G5, ADGRF4, EPO, EPX,
LPAR5, PRAME, RADIL, FUT3, PIK3R6, CCDC178, CD84, TRPM8, CNGB1, DNAJC22, AQP1, MARCHF6, RAD51B, ADGRG6, EYA4, B3GNT4, PLCZ1, TMEM176B, DENND2A, KCNE1, SSR4, SIK1, NHSL3, TTLL1, TMEM167A,
FAM174B, WARS2, ARID2, STAT3, DNAJC8, SPC25, DPYSL5, KCNAB3, SCGB1A1, NPFFR2, SULT2A1, TMEM86B, HPD, COG5, NT5C1A, SFRP1, NBPF15, LAT2, GDAP1, DLG2, RTEL1, YME1L1, RELL2, LPCAT1, TRMT2B,
SH2D3A, DTX3, NR1H2, PEX26, PLEKHO2, MTMR9, CDK6, SLC4A3, GOLPH3L

Decreased expression (102):
- H3C12 (H3 clustered histone 12)
- B3GALT2 (beta-1,3-galactosyltransferase 2)
- SPX (spexin hormone)
- ADAMTSL4-AS2 (ADAMTSL4 antisense RNA 2)
- PRDM1 (PR/SET domain 1)
- IL17C (interleukin 17C)
- IL17D (interleukin 17D)
- CHRNB2 (cholinergic receptor nicotinic beta 2 subunit)
- OPN1SW (opsin 1, short wave sensitive)
- PPP1R3E (protein phosphatase 1 regulatory subunit 3E)
- TGM1 (transglutaminase 1)
- TFDP1 (transcription factor Dp-1)
- MT1M (metallothionein 1M)
- SUSD2 (sushi domain containing 2)
- OR2AG2 (olfactory receptor family 2 subfamily AG member 2)
- INSYN2B (inhibitory synaptic factor family member 2B)
- ARMH4 (armadillo like helical domain containing 4)
- SHISAL1 (shisa like 1)
- EOLA2 (endothelium and lymphocyte associated ASCH domain 2)
- GGTA1 (glycoprotein alpha-galactosyltransferase 1 (inactive))
- FEZ2 (fasciculation and elongation protein zeta 2)
- PIGZ (phosphatidylinositol glycan anchor biosynthesis class Z (Gwada blood group))
- SLFN13 (schlafen family member 13)
- BTN3A3 (butyrophilin subfamily 3 member A3)
- ATXN7L2 (ataxin 7 like 2)
- TOMM20L (translocase of outer mitochondrial membrane 20 like)
- CCDC63 (coiled-coil domain containing 63)
- NUTM2A (NUT family member 2A)
- CCL25 (C-C motif chemokine ligand 25)
- CDC20B (cell division cycle 20B)
- PCDHGB7 (protocadherin gamma subfamily B, 7)
- SSUH2 (ssu-2 homolog)
- EFCAB9 (EF-hand calcium binding domain 9)
- LAPTM4A (lysosomal protein transmembrane 4 alpha)
- RANBP3L (RAN binding protein 3 like)
- NBPF8 (NBPF member 8)
- CPN1 (carboxypeptidase N subunit 1)
- IRGM (immunity related GTPase M)
- CCNP (cyclin P)
- KCND3 (potassium voltage-gated channel subfamily D member 3)
- SYPL2 (synaptophysin like 2)
- DNAH1 (dynein axonemal heavy chain 1)
- REV3L (REV3 like, DNA directed polymerase zeta catalytic subunit)
- UBAP2L (ubiquitin associated protein 2 like)
- ELP2 (elongator acetyltransferase complex subunit 2)
- GRM5 (glutamate metabotropic receptor 5)
- PPP1R12C (protein phosphatase 1 regulatory subunit 12C)
- PLEKHG5 (pleckstrin homology and RhoGEF domain containing G5)
- ACER3 (alkaline ceramidase 3)
- LOXL1 (lysyl oxidase like 1)
- TXN (thioredoxin)
- ECHS1 (enoyl-CoA hydratase, short chain 1)
- STX1A (syntaxin 1A)
- SMPD2 (sphingomyelin phosphodiesterase 2)
- MAP3K1 (mitogen-activated protein kinase kinase kinase 1)
- ZNF416 (zinc finger protein 416)
- NFYC (nuclear transcription factor Y subunit gamma)
- GUF1 (GTP binding elongation factor GUF1)
- LMO2 (LIM domain only 2)
- GLRX (glutaredoxin)
- ZNF816 (zinc finger protein 816)
- NQO2 (N-ribosyldihydronicotinamide:quinone dehydrogenase 2)
- VMAC (vimentin type intermediate filament associated coiled-coil protein)
- NUMA1 (nuclear mitotic apparatus protein 1)
- LOX (lysyl oxidase)
- OTOA (otoancorin)
- COQ5 (coenzyme Q5, methyltransferase)
- CENPV (centromere protein V)
- TMEM17 (transmembrane protein 17)
- BTD (biotinidase)
- BET1L (Bet1 golgi vesicular membrane trafficking protein like)
- ANK1 (ankyrin 1)
- RRP15 (ribosomal RNA processing 15 homolog)
- UXT (ubiquitously expressed prefoldin like chaperone)
- EFHD1 (EF-hand domain family member D1)
- SSC4D (scavenger receptor cysteine rich family member with 4 domains)
- STT3A (STT3 oligosaccharyltransferase complex catalytic subunit A)
- CDC23 (cell division cycle 23)
- MANEAL (mannosidase endo-alpha like)
- ZNF609 (zinc finger protein 609)
- WDR17 (WD repeat domain 17)
- TRPV2 (transient receptor potential cation channel subfamily V member 2)
- FAM222A (family with sequence similarity 222 member A)
- ZNF324B (zinc finger protein 324B)
- RASL11A (RAS like family 11 member A)
- LINC02983 (long independently transcribed non-coding RNA 2983)
- ASPG (asparaginase)
- ST3GAL4 (ST3 beta-galactoside alpha-2,3-sialyltransferase 4)
- DNAJC5 (DnaJ heat shock protein family (Hsp40) member C5)
- C19orf18 (chromosome 19 open reading frame 18)
- ADCY7 (adenylate cyclase 7)
- CLCN4 (Cl-/H+ antiporter 4)
- SERINC3 (serine incorporator 3)
- TMEM163 (transmembrane protein 163)
- DUS2 (dihydrouridine synthase 2)
- H3-3A (H3.3 histone A)
- STX6 (syntaxin 6)
- DENND1A (DENN domain containing 1A)
- PRPF3 (pre-mRNA processing factor 3)
- KMT2E (lysine methyltransferase 2E (inactive))
- TCP11L1 (t-complex 11 like 1)
- MYO5A (myosin VA)

Gene set: TOP1MT
topoisomerase (DNA) I, mitochondrial. This gene encodes a mitochondrial DNA topoisomerase that plays a role in the modification of DNA topology. The encoded protein is a type IB topoisomerase and catalyzes the transient breaking and rejoining of DNA to relieve tension and DNA supercoiling generated in the mitochondrial genome during replication and transcription. Alternatively spliced transcript variants encoding multiple isoforms have been observed for this gene. [provided by RefSeq, May 2012] (NCBI Entrez Gene Database, 116447)
